# CPD002 PC3 24H-rifapentine-10.0

Organism: Homo sapiens
Source: Enrichr library LINCS L1000 Chem Pert
Set type: genes differentially expressed after treatment with a drug or compound
Resource: https://clue.io/

Up-regulated or higher (79):
- KIAA0509
- DKFZP434A062 (uncharacterized LOC26102)
- TJAP1 (tight junction associated protein 1)
- PLPBP (pyridoxal phosphate binding protein)
- BIRC5 (baculoviral IAP repeat containing 5)
- PRPF18 (pre-mRNA processing factor 18)
- NRTN (neurturin)
- CCND2 (cyclin D2)
- B9D1 (B9 domain containing 1)
- ASB4 (ankyrin repeat and SOCS box containing 4)
- CEP104 (centrosomal protein 104)
- AKAP13 (A-kinase anchoring protein 13)
- PRNP (prion protein (Kanno blood group))
- CXCR4 (C-X-C motif chemokine receptor 4)
- PGAM1 (phosphoglycerate mutase 1)
- CAST (calpastatin)
- EIF4B (eukaryotic translation initiation factor 4B)
- VIPAS39 (VPS33B interacting protein, apical-basolateral polarity regulator, spe-39 homolog)
- FBXO9 (F-box protein 9)
- CTSE (cathepsin E)
- ZNF329 (zinc finger protein 329)
- SLC25A4 (solute carrier family 25 member 4)
- ZWINT (ZW10 interacting kinetochore protein)
- PDE6G (phosphodiesterase 6G)
- NCR1 (natural cytotoxicity triggering receptor 1)
- PEBP1 (phosphatidylethanolamine binding protein 1)
- POU4F2 (POU class 4 homeobox 2)
- IDUA (alpha-L-iduronidase)
- AASS (aminoadipate-semialdehyde synthase)
- ITGA2 (integrin subunit alpha 2)
- DNMT1 (DNA methyltransferase 1)
- HSPG2 (heparan sulfate proteoglycan 2)
- IDH3G (isocitrate dehydrogenase (NAD(+)) 3 non-catalytic subunit gamma)
- DUSP6 (dual specificity phosphatase 6)
- SFRP1 (secreted frizzled related protein 1)
- OSBPL7 (oxysterol binding protein like 7)
- LRPAP1 (LDL receptor related protein associated protein 1)
- INO80B (INO80 complex subunit B)
- KNG1 (kininogen 1)
- JUN (Jun proto-oncogene, AP-1 transcription factor subunit)
- DNTTIP2 (deoxynucleotidyltransferase terminal interacting protein 2)
- NR0B2 (nuclear receptor subfamily 0 group B member 2)
- ID4 (inhibitor of DNA binding 4)
- TANC2 (tetratricopeptide repeat, ankyrin repeat and coiled-coil containing 2)
- BTG1 (BTG anti-proliferation factor 1)
- HHLA1 (HHLA1 neighbor of OC90)
- TCF20 (transcription factor 20)
- AAK1 (AP2 associated kinase 1)
- MTHFD2 (methylenetetrahydrofolate dehydrogenase (NADP+ dependent) 2, methenyltetrahydrofolate cyclohydrolase)
- WASHC3 (WASH complex subunit 3)
- ITPR1 (inositol 1,4,5-trisphosphate receptor type 1)
- LOX (lysyl oxidase)
- CTSL (cathepsin L)
- SIGLEC8 (sialic acid binding Ig like lectin 8)
- INTS9 (integrator complex subunit 9)
- CYP2R1 (cytochrome P450 family 2 subfamily R member 1)
- MSX1 (msh homeobox 1)
- XK (X-linked Kx blood group antigen, Kell and VPS13A binding protein)
- CCDC86 (coiled-coil domain containing 86)
- LAMP2 (lysosome associated membrane protein 2)
- PPIC (peptidylprolyl isomerase C)
- DLD (dihydrolipoamide dehydrogenase)
- ICAM2 (intercellular adhesion molecule 2)
- SEC23A (SEC23 homolog A, COPII component)
- ZNF407 (zinc finger protein 407)
- TALDO1 (transaldolase 1)
- CYP2E1 (cytochrome P450 family 2 subfamily E member 1)
- UBR7 (ubiquitin protein ligase E3 component n-recognin 7)
- IL16 (interleukin 16)
- DBI (diazepam binding inhibitor, acyl-CoA binding protein)
- OGT (O-linked N-acetylglucosamine (GlcNAc) transferase)
- RECK (reversion inducing cysteine rich protein with kazal motifs)
- DDX4 (DEAD-box helicase 4)
- EPHB2 (EPH receptor B2)
- CPSF4 (cleavage and polyadenylation specific factor 4)
- TBC1D1 (TBC1 domain family member 1)
- SPICE1 (spindle and centriole associated protein 1)
- PRPSAP2 (phosphoribosyl pyrophosphate synthetase associated protein 2)
- CCL2 (C-C motif chemokine ligand 2)

Down-regulated or lower (48):
- ABCD1 (ATP binding cassette subfamily D member 1)
- ABCF3 (ATP binding cassette subfamily F member 3)
- ACTB (actin beta)
- ADCK2 (aarF domain containing kinase 2)
- ADRB3 (adrenoceptor beta 3)
- AKR1C1 (aldo-keto reductase family 1 member C1)
- ARHGAP25 (Rho GTPase activating protein 25)
- ARHGAP35 (Rho GTPase activating protein 35)
- ARL2BP (ARF like GTPase 2 binding protein)
- ASAP3 (ArfGAP with SH3 domain, ankyrin repeat and PH domain 3)
- ASB1 (ankyrin repeat and SOCS box containing 1)
- ASPH (aspartate beta-hydroxylase)
- ATF4 (activating transcription factor 4)
- BBX (BBX high mobility group box domain containing)
- CACNB1 (calcium voltage-gated channel auxiliary subunit beta 1)
- CALM1 (calmodulin 1)
- CASP10 (caspase 10)
- CASP2 (caspase 2)
- CCDC33 (coiled-coil domain containing 33)
- CCDC40 (coiled-coil domain 40 molecular ruler complex subunit)
- CD3E (CD3 epsilon subunit of T-cell receptor complex)
- CEP83 (centrosomal protein 83)
- COPZ2 (coat protein complex I subunit zeta 2)
- CPNE6 (copine 6)
- DAXX (death domain associated protein)
- DCP1A (decapping mRNA 1A)
- DDX23 (DEAD-box helicase 23)
- DMP1 (dentin matrix acidic phosphoprotein 1)
- DRAP1 (DR1 associated protein 1)
- DRD1 (dopamine receptor D1)
- DVL2 (dishevelled segment polarity protein 2)
- ERVMER34-1 (endogenous retrovirus group MER34 member 1, envelope)
- ESR1 (estrogen receptor 1)
- ESRP2 (epithelial splicing regulatory protein 2)
- F11R (F11 receptor)
- GLP2R (glucagon like peptide 2 receptor)
- GPATCH8 (G-patch domain containing 8)
- HCG4 (HLA complex group 4)
- HEBP1 (heme binding protein 1)
- HLF (HLF transcription factor, PAR bZIP family member)
- HLTF (helicase like transcription factor)
- HOXD12 (homeobox D12)
- HPRT1 (hypoxanthine phosphoribosyltransferase 1)
- ILK (integrin linked kinase)
- PRKAR1B (protein kinase cAMP-dependent type I regulatory subunit beta)
- RALGDS (ral guanine nucleotide dissociation stimulator)
- SKIC2 (SKI2 subunit of superkiller complex)
- ZSCAN12 (zinc finger and SCAN domain containing 12)
